Gene set: CPC010 HT29 6H-BRD-K65955264-10.0
Species: Homo sapiens
Database: Enrichr library LINCS L1000 Chem Pert
Set type: genes differentially expressed after treatment with a drug or compound
Resource: https://clue.io/

Up-regulated or higher (86):
ABR ADCY2 ADH5 APIP APOE ARID5A ASRGL1 ATP11A BTBD2 C5 CA14 CASP2 CBLL1 CCL18 CCL25 CD81 CDADC1 CDC25B CDH3 CDHR1 CNKSR1 COL8A2 COQ8A CPA4 CPED1
CYP2A6 CYP2W1 DCAF10 DGKE DNAH9 DOCK6 DPP3 DPT DRD2 DYNC2LI1 EDA EDA2R EFCAB11 EHD2 EMX1 EPAS1 EPOR ERLIN1 FADS1 FAM13B FBXL12 FOXN3 FOXO4 GAL3ST1 GAR1
GREM2 GRID2 HDC HEY1 HSD17B11 INPP4A JUN KIF5C MAIP1 MNAT1 NOP14-AS1 OXA1L PKLR PUM2 RBM15B RRP8 SNCA SORBS3 SOX11 STX1A TCERG1 TCF3 TRIM13 UBQLN2 VWA7
XPNPEP2 ZNF783 ZNF787 ZNF79 ZNHIT2 ZNHIT3 ZNHIT6 ZSCAN12 ZSCAN16 ZYX ZZEF1

Down-regulated or lower (27):
- ABCE1 (ATP binding cassette subfamily E member 1)
- ADRA1A (adrenoceptor alpha 1A)
- AMDHD2 (amidohydrolase domain containing 2)
- ANK2 (ankyrin 2)
- AQP1 (aquaporin 1 (Colton blood group))
- ARMC9 (armadillo repeat containing 9)
- ATP8B2 (ATPase phospholipid transporting 8B2)
- C6orf62 (chromosome 6 open reading frame 62)
- COL18A1 (collagen type XVIII alpha 1 chain)
- CYP2E1 (cytochrome P450 family 2 subfamily E member 1)
- DTNB (dystrobrevin beta)
- EED (embryonic ectoderm development)
- HADHA (hydroxyacyl-CoA dehydrogenase trifunctional multienzyme complex subunit alpha)
- IL16 (interleukin 16)
- KCTD14 (potassium channel tetramerization domain containing 14)
- LPGAT1 (lysophosphatidylglycerol acyltransferase 1)
- MACF1 (microtubule actin crosslinking factor 1)
- MBNL1 (muscleblind like splicing regulator 1)
- NPR1 (natriuretic peptide receptor 1)
- NPR2 (natriuretic peptide receptor 2)
- OCM2 (oncomodulin 2)
- OTOF (otoferlin)
- PPP2R5D (protein phosphatase 2 regulatory subunit B'delta)
- PRPF18 (pre-mRNA processing factor 18)
- PTK2 (protein tyrosine kinase 2)
- SH3BP5 (SH3 domain binding protein 5)
- SRCAP (Snf2 related CREBBP activator protein)
